Organism: Mus musculus (genes given as human orthologs)
Source: ChEA3 benchmark signatures
Content: genes that go up after a single transcription factor is knocked out, knocked down or overexpressed (GEO study)

Genes (274):
SORBS3, SLC25A3, THBS1, DEK, GSTP1, RPS23, UBE2E3, SPCS3, TMA7, GAS1, SERINC1, RPS3, ARPC3, AP2M1, TCEAL9, MTX2, TCEAL8, RHOA, PLP2, TIMP1, SOD2, TRIM28, GASK1B, RPL23A, UGDH,
SNHG8, VMP1, RPS27A, SNRPE, PCDHGA10, LCLAT1, CRABP1, TSPAN31, TJP1, PPM1G, NCKAP1, CKAP4, PTMA, PRDX2, PDCD5, RPLP2, DYNLRB1, SLC7A5, CALM1, SNAP47, NME1, ARHGDIB, ATP5MC3, PCOLCE, SUMO2,
HMGB3, IL33R, HDGF, RPL22L1, MT2A, CTSL, RBM3, RAB9A, GTF3C5, PAPSS1, IFITM3, METTL9, SELENOK, RPL11, ARHGDIA, PGRMC1, TNS3, FNIP2, RPS8, CTSB, RPS27L, SNRPG, STEAP1, CAV1, RPL12,
FNDC3B, HINT1, ATP5PF, THBS2, PLPP3, PBDC1, LGALS3, HNRNPA0, CSE1L, SFR1, SWI5, DYNC1I2, NOP58, UQCRH, SRSF5, CLMP, CCNB2, DPT, CS, CCL7, VCAM1, RPS11, CYB5A, RNF19B, S100A4,
KPNA2, TPM4, B4GALT1, FSCN1, GSTO1, TMCO1, HMGB1, SERPINF1, ESD, RPL19, TIPIN, SLC16A1, CSRP2, EEF1G, CBX3, ANXA1, NFKBIA, RNH1, RBBP4, RPL39L, ARPC2, HACD1, CBFB, KRTCAP2, PDLIM2,
S100A13, RPL13A, MN1, IFITM2, CACYBP, CNPY4, NFIX, DRAM1, PTGES3, S100A6, RPS18, RPL7A, ARGLU1, S1PR3, HMGB2, IDH2, HNRNPH1, SLC25A4, PKD2, CSF1, BASP1, TK1, TOMM6, RPL10A, LMO4,
KDELR1, GRN, MMP3, GPX8, ARPC5, H2AZ1, PDGFC, TFDP1, HSPA4L, LSM4, BEX3, CKS1B, B2M, AHNAK2, CRTAP, SRSF9, HNRNPU, STMN1, MAGOH, TMEM176B, GNB2, CCZ1, NEDD4, ANXA3, GJA1,
CASP8, LHFPL6, SLC24A3, ALOX5AP, CDK4, ACTR2, SLC25A5, CAPZA2, MPC1, UGT1A10, RAD21, TM4SF1, APRT, ZCCHC24, SCPEP1, HMGA2, CEBPD, AP3S1, ANK1, GREM2, VIM, PAICS, RPS13, DPY19L1, TMEM98,
SPP1, SCAP, GNG5, SNRNP27, MRFAP1, RPL18A, TWIST2, TSEN34, ANKRD1, JUP, LMNB1, MCFD2, MAPK3, WWTR1, CCK, AKAP12, OXCT1, COL3A1, NPM1, SPTSSA, GCSH, CEBPB, RPL9, SPCS2, NAA20,
U2AF2, CCL2, RCN2, MORF4L2, PEBP1, HSPA5, DCN, YWHAE, PDPN, NAXE, MEX3C, CAPNS1, NUTF2, SEPTIN2, AP2B1, NPTX1, SAA3P, RPL39, EIF3I, CSDE1, SHISA5, CBX6, DAZAP2, UBE2C, SET,
PTTG1, PNP, PLAC1, SLC39A1, TMEM165, GNG10, UBA2, WDR6, TMBIM6, ERH, CIAO2A, GPX1, MDH2, CSTB, PTBP1, GLRX, ANP32B, EMILIN2, CNIH1, NAP1L1, RPL36A, CXCL12, PCNA, DHX15

Experiment: MYOD1 MUT MOUSE GSE6487 CREEDSID GENE 1179 UP
